Gene list: BRD-K82384352_-666_MCF7_24.0_h_10.0_um
Species: Homo sapiens
Database: Harmonizome dataset LINCS L1000 CMAP Signatures of Differentially Expressed Genes for Small Molecules
Set type: small molecule perturbation
Association: gene-small molecule associations by differential expression of gene following small molecule perturbation
Measurement: gene expression by L1000 assay

Increased expression (46):
- FCGRT (Fc gamma receptor and transporter)
- HMGCS1 (3-hydroxy-3-methylglutaryl-CoA synthase 1)
- CPA3 (carboxypeptidase A3)
- TCN1 (transcobalamin 1)
- DUSP4 (dual specificity phosphatase 4)
- BEX1 (brain expressed X-linked 1)
- FN1 (fibronectin 1)
- TGFBI (transforming growth factor beta induced)
- MMP7 (matrix metallopeptidase 7)
- AKAP12 (A-kinase anchoring protein 12)
- DUSP3 (dual specificity phosphatase 3)
- SQLE (squalene epoxidase)
- WDR13 (WD repeat domain 13)
- PLBD1 (phospholipase B domain containing 1)
- ALDH1A1 (aldehyde dehydrogenase 1 family member A1)
- SFRP4 (secreted frizzled related protein 4)
- JAG1 (jagged canonical Notch ligand 1)
- AKR1C2 (aldo-keto reductase family 1 member C2)
- DDIT4 (DNA damage inducible transcript 4)
- PHGDH (phosphoglycerate dehydrogenase)
- OLFM4 (olfactomedin 4)
- RNASE1 (ribonuclease A family member 1, pancreatic)
- SLC7A11 (solute carrier family 7 member 11)
- ZNF91 (zinc finger protein 91)
- SYT1 (synaptotagmin 1)
- F13A1 (coagulation factor XIII A chain)
- EIF3L (eukaryotic translation initiation factor 3 subunit L)
- TSKU (tsukushi, small leucine rich proteoglycan)
- SOX9 (SRY-box transcription factor 9)
- PEG3 (paternally expressed 3)
- LTF (lactotransferrin)
- LCN2 (lipocalin 2)
- TFAP2B (transcription factor AP-2 beta)
- NIBAN1 (niban apoptosis regulator 1)
- PYCARD (PYD and CARD domain containing)
- AKR1C3 (aldo-keto reductase family 1 member C3)
- S100P (S100 calcium binding protein P)
- H2BC8 (H2B clustered histone 8)
- MFAP5 (microfibril associated protein 5)
- CXCL1 (C-X-C motif chemokine ligand 1)
- AZGP1 (alpha-2-glycoprotein 1, zinc-binding)
- RAMP1 (receptor activity modifying protein 1)
- SCGB1D2 (secretoglobin family 1D member 2)
- NQO1 (NAD(P)H quinone dehydrogenase 1)
- NUPR1 (nuclear protein 1, transcriptional regulator)
- RBP1 (retinol binding protein 1)

Decreased expression (37):
RRS1, MAGEA3, RRM2, DLD, CA12, HACD2, MELK, VCAN, PRC1, PBK, NUSAP1, CA2, LRRN3, NHERF1, MYBL1, ESPL1, CDK1, TOP2A, XPO7, STIP1, SLC1A1, MAGEA6, DNAJA1, RAD21, PTTG1,
CRIP1, LUM, DCN, ATAD2, ERBB3, TSPAN13, NEK2, C6orf62, 1060P11.3, JPT1, S100A10, MBOAT7
